Gene set: LJP006 MDAMB231 24H-QL-XII-47-1.11
Species: Homo sapiens
Database: Enrichr library LINCS L1000 Chem Pert
Set type: genes differentially expressed after treatment with a drug or compound
Resource: https://clue.io/

Up-regulated or higher (28):
- TPSB2 (tryptase beta 2)
- SQSTM1 (sequestosome 1)
- PLIN2 (perilipin 2)
- TSC22D3 (TSC22 domain family member 3)
- SPON2 (spondin 2)
- ODC1 (ornithine decarboxylase 1)
- GFUS (GDP-L-fucose synthase)
- MMP1 (matrix metallopeptidase 1)
- SERPINB2 (serpin family B member 2)
- LGALS3 (galectin 3)
- PRUNE2 (prune homolog 2 with BCH domain)
- TPSAB1 (tryptase alpha/beta 1)
- EIF5 (eukaryotic translation initiation factor 5)
- MAF (MAF bZIP transcription factor)
- FTH1 (ferritin heavy chain 1)
- BTG1 (BTG anti-proliferation factor 1)
- RGCC (regulator of cell cycle)
- TGIF1 (TGFB induced factor homeobox 1)
- HLA-DQA1 (major histocompatibility complex, class II, DQ alpha 1)
- SAT1 (spermidine/spermine N1-acetyltransferase 1)
- CCL21 (C-C motif chemokine ligand 21)
- CHMP4A (charged multivesicular body protein 4A)
- H2AC6 (H2A clustered histone 6)
- EGFR (epidermal growth factor receptor)
- ABCC3 (ATP binding cassette subfamily C member 3)
- ATF5 (activating transcription factor 5)
- ABCA1 (ATP binding cassette subfamily A member 1)
- PMP22 (peripheral myelin protein 22)

Down-regulated or lower (44):
- CCNA2 (cyclin A2)
- MYOF (myoferlin)
- FEN1 (flap structure-specific endonuclease 1)
- DERA (deoxyribose-phosphate aldolase)
- FBXO21 (F-box protein 21)
- MX1 (MX dynamin like GTPase 1)
- IFI44 (interferon induced protein 44)
- GINS2 (GINS complex subunit 2)
- MCM6 (minichromosome maintenance complex component 6)
- MCAM (melanoma cell adhesion molecule)
- PCLAF (PCNA clamp associated factor)
- MCM3 (minichromosome maintenance complex component 3)
- CENPU (centromere protein U)
- TMPO (thymopoietin)
- CDKN2C (cyclin dependent kinase inhibitor 2C)
- SKP2 (S-phase kinase associated protein 2)
- CEACAM1 (CEA cell adhesion molecule 1)
- IFIT1 (interferon induced protein with tetratricopeptide repeats 1)
- DHFR (dihydrofolate reductase)
- LTF (lactotransferrin)
- ERAP2 (endoplasmic reticulum aminopeptidase 2)
- PXDN (peroxidasin)
- DAPK1 (death associated protein kinase 1)
- PLAC8 (placenta associated 8)
- FANCL (FA complementation group L)
- TBC1D9 (TBC1 domain family member 9)
- POLE2 (DNA polymerase epsilon 2, accessory subunit)
- RPA1 (replication protein A1)
- STMN1 (stathmin 1)
- GALNT1 (polypeptide N-acetylgalactosaminyltransferase 1)
- CCN2 (cellular communication network factor 2)
- ESR1 (estrogen receptor 1)
- PCNA (proliferating cell nuclear antigen)
- TK1 (thymidine kinase 1)
- MCM5 (minichromosome maintenance complex component 5)
- ASF1B (anti-silencing function 1B histone chaperone)
- GATA3 (GATA binding protein 3)
- PBX3 (PBX homeobox 3)
- TCF7L2 (transcription factor 7 like 2)
- EZH2 (enhancer of zeste 2 polycomb repressive complex 2 subunit)
- DTL (denticleless E3 ubiquitin protein ligase adapter)
- BST2 (bone marrow stromal cell antigen 2)
- ABAT (4-aminobutyrate aminotransferase)
- SH3BP4 (SH3 domain binding protein 4)
